Organism: Homo sapiens
Source: Harmonizome dataset Carcinogenome Chemical Perturbation Carcinogenicity Signatures
Set type: small molecule perturbation
Association: gene-small molecule perturbation associations by differential expression of gene following small molecule perturbation
Measurement: gene expression by L1000 assay

Increased expression (14):
MAP7, P4HTM, ABCC5, ZNF589, ANO1, CCNF, CBR3, PRR15L, IKBKE, GARRE1, LOC122526780, STAP2, ADO, MMP1

Decreased expression (19):
- LDHD (lactate dehydrogenase D)
- VAT1 (vesicle amine transport 1)
- NT5DC2 (5'-nucleotidase domain containing 2)
- TLR4 (toll like receptor 4)
- GNAS (GNAS complex locus)
- CCNB2 (cyclin B2)
- CD320 (CD320 molecule)
- ST6GALNAC2 (ST6 N-acetylgalactosaminide alpha-2,6-sialyltransferase 2)
- ZW10 (zw10 kinetochore protein)
- IARS2 (isoleucyl-tRNA synthetase 2, mitochondrial)
- HYOU1 (hypoxia up-regulated 1)
- CCNB1 (cyclin B1)
- DDX3Y (DEAD-box helicase 3 Y-linked)
- HSPB1 (heat shock protein family B (small) member 1)
- SLC7A5 (solute carrier family 7 member 5)
- RPS4Y1 (ribosomal protein S4 Y-linked 1)
- SOAT2 (sterol O-acyltransferase 2)
- STARD3 (StAR related lipid transfer domain containing 3)
- LOXL1 (lysyl oxidase like 1)

Gene set: CRCGN014_HEPG2_24H:G08
doxylamine 40.0 um perturbation at 24 h in HEPG2 (Carcinogenome)
